AA-01-XV28_10uM
Homo sapiens, Harmonizome dataset NIBR DRUG-seq U2OS MoA Box Gene Expression Profiles

Dose=10uM, 5-Benzoyloxy-1(2H)-isoquinolinone, Poly(ADP-ribose)polymerase-2 (PARP-2) Inhibitors targeting PARP2 (Novartis, 659976)

Link: https://pubchem.ncbi.nlm.nih.gov/compound/659976
Set type: drug perturbation
Association: gene-drug perturbation associations by differential expression of gene following drug perturbation
Measurement: gene expression by RNA-seq

Increased expression (3):
MYL2, MTHFD1, NOP53

Decreased expression (8):
HIGD1A DEPDC5 GCLM KCNMB4 PPM1A TIMM8A SDHD RCAN3
